Organism: Homo sapiens
Source: Enrichr library LINCS L1000 Chem Pert
Set type: genes differentially expressed after treatment with a drug or compound
Resource: https://clue.io/

Up-regulated or higher (80):
AAK1 ABCB6 ACOX3 ADAM2 ADH5 ADM AGK AHNAK AKAP13 ALDH4A1 ALMS1 AMACR AP1M2 ARL4A ARL6IP1 ARPC2 ATG9A ATN1 ATP2B1 ATP2C1 B3GALT1 BAHCC1 BHLHE40 BHMT2 BMP7
BNC2 CAPZA2 CARMIL1 CASP6 CCDC106 CCDC177 CDC40 CEP83 COLGALT2 CORO1A CPNE6 CRTC3 CRY2 DDAH1 DDB2 DHRS9 DNAI2 DTX2 DYRK1A ELAVL2 ENC1 ESR1 FASTKD2 FBXO11 FGA
GAA GDF10 GNG13 GNL3L GUCY1B1 GYS1 HADHA HDC HEBP1 HLF HLTF HRC L1CAM NR1H2 POP4 PPP1R14B PSMB10 PXMP2 RADX RPL18 SASH3 SH3BP5 SOX11 STXBP1 TANK
TCERG1 TDRD3 UBQLN2 VCAN ZNF132

Down-regulated or lower (83):
DEGS1 CLDN9 H2AC8 COL4A6 FTSJ1 DAXX DLGAP2 STAT5B DMWD COMT FRAT1 CIC HNRNPC GUCA2B CALY GFI1B BAD CENPA CNIH1 AP4S1 ANAPC5 PLA2G2E CD47 DYSF BTF3P11
ASB1 GPR25 OXCT1 LDOC1 ANKRD27 SYNRG BTN3A1 HROB BLNK GRK3 CAPNS1 GPLD1 MYL9 CD84 GM2A GPATCH3 ITGB5 CAPRIN1 CDKL5 ARHGEF40 ELMO1 CDC14A ZC2HC1C CYP51A1 FUBP1
FRAT2 GAP43 ARHGDIB GTF2A1 RPN1 CEP104 EIF4G1 ARMC8 ACOT13 SKIC2 CASP10 ARHGAP25 ATP5MJ IPPK KLHL27 EPB41L1 EPOR TFDP1 GSTA1 CNTLN APAF1 ACTB COA1 LSR COL5A1
CDH18 BCAR3 FGF18 H2AZ2 MELK CRHR2 EGFR ELF5

Set: CPC016 MCF7 6H-clofarabine-10.0
